# CPC006 A549 6H-mln4924-11.1

Organism: Homo sapiens
Source: Enrichr library LINCS L1000 Chem Pert
Set type: genes differentially expressed after treatment with a drug or compound
Resource: https://clue.io/

Up-regulated or higher (71):
AASS ABCA4 ABCB1 ACKR1 ADH5 APC2 APOC4 APOOL ARHGEF6 ATP6V0A1 BIRC2 BRCA2 BTD CA4 CAPRIN1 CCKBR CUL9 DDB2 DTNB EIF3M EPS8 FAM163A FCGR2C FLJ42627 G6PC2
GP6 GRN GTF2H3 HDAC6 HNRNPH2 HOXB8 HSPG2 HUS1 IL16 IQCH ITGB3 KAT7 KCNH6 KHDRBS3 KRT5 MAGOHB MAP2K2 NKAPD1 NOS3 NOX1 NPAS1 NPBWR2 NR2F6 NRF1 NRSN2
NRTN NTRK2 PLCB3 PMP22 PMPCA PNLIPRP2 PPID PPP1R14B PRAMEF11 PRY RARB RETREG2 REX1BD RNH1 SGF29 ST3GAL6 STIMATE SYNRG TLCD3A UBE2C WFDC8

Down-regulated or lower (34):
ABCC8 ADAMTS7 AMDHD2 AOX1 APC ARHGAP28 ARID5B BEND5 BNC2 CCL5 CCR1 CD63 CLEC16A CLEC7A COL19A1 DR1 EHMT1 ESRRA FBXO38 FGA GNAT1 GREM2 GTF2E2 MYO10 NFIB
NTRK2 OGFRL1 PCM1 PPP1R7 RASA1 SH3BP5 SYK TBC1D31 XBP1
